Organism: Homo sapiens
Source: Enrichr library Sciplex Drug Perturbation Signatures 2025
Set type: genes differentially expressed after treatment with a drug or compound
Resource: https://jaspar.elixir.no/

Up-regulated or higher (499):
SRP68, TUBA1B, OXR1, INTS6, PRPF8, ATP1B3, VPS29, RNF34, SERPINA2, TMEM63A, TM9SF4, ATF5, TCF25, TMEM168, TARS1, ERGIC1, FOXJ3, CAPZA2, KRT8, KIF15, SERBP1, RPS3, MAPKAPK2, RHAG, PMPCB,
PEX14, MBTPS2, BABAM2, MED15, UBE3C, COX5B, GPATCH8, ASCC3, ARHGAP6, RAB1A, SPTBN1, BCR, DHRS3, PRCC, QRSL1, ADAM10, HYCC1, PTAR1, PMEPA1, ZBTB38, PLA2G12A, AK2, SP3, DMTF1, XPO5,
CBFA2T2, PPIE, RANBP10, HBG2, KAZN, KDM4B, CD151, NPC1, KCNK1, BORCS5, ASH1L, MTOR, NETO2, UBR4, USP20, SURF4, MSH3, WDFY2, ITPA, C2CD5, KLHL27, WDR59, MRPL4, SLC25A23, ZNF566,
SARS2, NCOA4, EPB41L2, MPHOSPH9, MIA3, HBG1, FTO, RPS12, ELMOD3, ATG7, CHD1L, CRADD, ALDH1A2, KANSL1, ENO1, TTLL7, ACVR1, SRGAP2C, AK1, PROS1, ZNF367, SCN9A, STAT5B, KCNQ5, UBE2B,
STT3B, ALG13, IGF2R, BRWD1, RBL1, NCOA6, PFKFB4, RTTN, CPPED1, ATP6V1A, TMEM164, IGF2BP3, PKP4, CASS4, CDKAL1, NIBAN1, HBA2, FLNA, GALNT12, ZNF680, SEC24D, VWDE, HMGA1, PABPC1, MORC3,
PPIL2, TET1, NOSTRIN, ANK3, NR3C1, KIF2A, APPBP2, DNAJC9, BRD4, WWOX, ZC3H7B, EIF2B3, MEIS2, CACUL1, DMGDH, NSD3, DENND4A, CLINT1, YWHAE, RPL32, RTN3, TXNDC12, LEPROT, THRB, ZNF791,
RPLP2, MEGF8, NUCKS1, CAPZA1, SQSTM1, MBNL2, RILPL1, SBNO1, STX12, FDPS, SPATA17, MYO18B, ARTN, SLC13A3, TTL, CAVIN2, GRB10, WDR70, PTPN9, PPP1R14C, TUSC3, XPNPEP3, ZCCHC7, UBE2O, WDR4,
PHIP, FAM13A, TNIP1, HDLBP, CLPTM1, PRPF40A, DCAF6, SMG6, JMJD1C, TRAK1, ACTR6, NRIP1, UBR2, MRPS35, CCDC14, PRKN, DDX17, PCMT1, RPL5, METTL4, DNAJC11, NOL10, OTUD7B, KPNA6, UIMC1,
MAP4K3, ULK4, ATG5, ANAPC5, B4GALT5, USO1, P4HA1, KIAA1958, MICAL3, CCDC6, SAMD4A, MRPS21, H4C8, WARS1, RPN2, ARMC8, PAXIP1, HERC1, TRIT1, ESCO1, BCAS3, SPIDR, TENM1, LMNA, RPL13A,
NECTIN2, COPS2, FBXO42, RAB11FIP3, FANCA, NCOA1, GLO1, TNPO2, CELSR2, EZR, PCCA, MAPKAP1, RPS8, ZRANB2, MGAT5, ANO10, PRKCA, GYPC, FHIT, NELFCD, CPEB4, CMIP, VPS72, BLTP2, SCAF8,
MAP4K4, XPO4, MDH2, CKAP2, MYO19, CCT2, TSLIG1, HELZ, TBC1D5, GPR107, GOLGA2, NBAS, PAXBP1, AIG1, AP1G1, CPED1, NCAPG2, NUP62, SSR2, CNNM2, CD46, PPIB, TAGLN2, PARN, TNIK,
RAD18, EXOC6B, ARHGAP24, GNGT1, TMEM87A, LDHB, SOS1, SERP1, ZBTB20, KRI1, ICMT, VPS13D, TRIM24, DST, RUNX1, DLG1, UBAC1, NFYC, SNRNP70, GCN1, LDHA, SLC1A5, UBB, UBC, ZNF292,
SNRPC, UBA52, TNPO1, UBE2D2, DYM, ANK1, FEM1B, DOCK8, MNAT1, FAM78A, NOC2L, FLNB, NAA25, PDSS2, PICALM, IL6ST, PARD3B, MUL1, CHD1, GFM1, MOGAT1, PIK3CA, POFUT3, DENR, EXT1,
TGFBR1, SNX27, CAMKMT, COPB2, YLPM1, LRRC41, TRPS1, PLEKHB2, TACC1, FARS2, ELF2, KEL, AFG1L, MBD4, POM121, UBTF, SIMC1, DDIT4, GMDS, SLC25A1, CREB1, NFIA, COPE, PKM, PIEZO1,
RSBN1, TBL1X, CCDC91, SLC22A23, BCL2L13, EPAS1, RPL7, SQLE, CEP83, YY1AP1, LONP2, LOC112694756, FAF1, MRPL13, NDUFS8, RPAP3, NUDT4, CFAP70, IL1RAPL1, RPRD2, MTHFD1L, TIPARP, BLVRB, DHX29, CSE1L,
STAU1, LAMB1, RARS1, KLHL12, PTPRR, TEAD4, MAP4, SLC6A8, ZFYVE9, BACH2, FANCI, GBE1, NMU, NFE2L1, SFTPA2, GALNT11, COX6A1, DMD, ILRUN, EEA1, TMEM165, SCMH1, CCNI, CKAP5, LPCAT3,
LDLR, ST3GAL2, BTAF1, CSNK1D, NAP1L1, ACIN1, KIF13A, AUH, ELAPOR2, LRIF1, CNTNAP2, PCSK6, IRF2BP2, N4BP2L2, SUPT20H, IARS1, TMSB10, XPR1, TTC28, PRRC2B, ZNF804B, UBE3A, FARSB, PRELID2, INPP4A,
SDHA, STXBP5, MYCBP2, ANP32B, WDR33, ZNF638, RPS11, OGT, METTL16, RHOA, BAZ1A, BCAT2, P4HB, MYLIP, RC3H2, HECTD1, GORASP2, ARHGEF2, PPP1R12B, PCBD2, NRF1, MAP2K7, SNTB2, CNOT2, PPP2CB,
LRPPRC, ARHGAP17, MAGT1, BTBD9, TNFAIP8, SCAP, TNRC18, GABRG3, ABTB2, RPLP1, EXOC2, GTF2IRD1, PTPRA, ADGRV1, DCLRE1C, PPIP5K2, CAP1, ANAPC16, SUPT16H, RPL23, LOXL2, PIGU, PRKACB, RNF217, LDHD,
HBA1, TAX1BP1, SYNGAP1, RANBP2, ESRRB, TIMP1, FBXL13, CMSS1, GLG1, EHBP1, XIRP1, ST8SIA6, MPG, SS18, RAPGEF1, PROC, UGGT2, CYB5R3, EPB41, RTN4, RMDN3, TMEM131L, INO80D, CDK13

Down-regulated or lower (500):
KLHL24, ADCY7, CCDC88A, PRKCB, HSPB1, CUL1, CMC1, BRAF, RSL24D1, ARK2N, HPS1, COA1, NEK1, SELENOI, WSB2, PCDH9, EIF4G1, ZNF326, GALNT5, ARHGAP21, SIPA1L1, GATAD2B, ZC3HC1, LIN54, USP32,
RAB6A, IMMT, ATP6V0A1, FBXO5, NT5C2, MGA, PGRMC2, SEC24B, IPMK, SLC6A6, EMC3, AFMID, IPO7, NPEPPS, NDUFAF6, EEF1D, LNPK, AKAP11, SFSWAP, PLEKHA5, UBR5, SKIC3, ZNF276, SREK1, PRR14L,
TAOK3, KAT6A, BCL2L1, DDX50, NUFIP2, MARCHF7, EIF4B, DTNBP1, AXIN1, GPBP1L1, FBXO34, CARD11, POLR3B, VPS35, HPCAL1, TMEM120B, C1QBP, IQGAP2, MCAM, TRIM44, PPP1R12A, NEDD4L, RERE, OSBPL9, SETD2,
USP42, PHYKPL, CUX1, SRMS, SMAD3, KLHDC10, TAF1D, TBC1D22A, LRRC4B, UBXN7, DTD1, PSMB3, RPL30, NAV1, TRAPPC10, DEGS1, AP3D1, PSPH, CCSER2, PKIB, MED12, CEP95, MTF2, COMMD1, XRCC5,
ZDHHC20, KPNB1, MAPK8IP3, NRDC, RAD23B, GTF2I, CSTPP1, USP9X, WRN, KDM5A, KIF20B, PPP6R2, UBP1, EIF4G2, WAC, SRRM2, PRMT2, VMP1, HS3ST3A1, SLC35E3, AKAP8L, FASTKD1, EXOC4, COASY, RNF216,
RAD21, ZMYND8, ROCK2, TTC3, ARID3A, GINS4, GTF2H1, BMP2K, COP1, PPARD, PTPRC, CCSAP, MED27, AKAP9, AFF4, PPM1F, CDC42BPA, TP53BP1, TBCK, TEC, KATNBL1, MADD, ARL15, TRRAP, LMBR1,
SGMS1, PHACTR4, ATRX, GFOD1, YES1, USP15, NFAT5, ADGRE5, MUSK, CADM2, VPS13C, CCAR1, RELN, FXR1, RAPGEF2, OPHN1, CENPP, ZNF83, FKBP5, MAP3K5, CAVIN1, GSR, CERS6, JPT1, DYNC1H1,
VPS13A, RBMX, R3HDM2, SUCLA2, PSMD5, FYB1, CNOT1, TM9SF3, ELP6, CLASP2, PGPEP1, TERF2, FAM171A1, REEP3, TCF12, TAF4B, PDCD11, BUB1B, SEC24C, UBE2G2, UVRAG, ERO1A, CHD8, GULP1, EXT2,
PLEC, PIK3CB, MAPK1, PPM1G, WDFY3, BCL2L12, PLBD2, SPAG9, CDC37, TOP2A, SIL1, GDI2, MRTFA, CDC14A, RABEPK, MCM9, BAG4, HECTD4, DDX56, MAN1A1, PXDN, GATAD1, HNRNPC, FBH1, IBTK,
TSPAN14, DLGAP3, ARFGEF2, PTPN12, KDM3B, ZNF260, CEP295, GPC5, FOXP1, RHOT1, MAPK6, CORO1B, FTH1, NAA15, CSNK2A2, IQCB1, URB1, SF3A3, SH3D19, TPST2, ECHDC1, CELF1, NEBL, CHST11, SCD,
UBE2E1, KANK2, MTREX, AGO2, MCM4, STXBP4, MYO1D, HDGF, TUFM, PDCD6IP, TRIM56, NFATC2IP, RAI14, ZYG11A, NEB, MICAL2, TFCP2, VPS13B, POLR1A, PPP2R5A, CRKL, FER, ESYT1, BNIP3L, MARCHF3,
ADAM9, MVD, ROCK1, CLOCK, SLC19A1, PAFAH1B1, ANKRD28, KCTD11, PPP1R21, NSMCE2, LRP12, TRPC4AP, RRP36, DENND1A, EVI5, ZNF429, CDH12, MTA3, SRSF4, EPRS1, XKR3, RHEB, VCL, TAC4, DDHD1,
ZNF148, VTI1A, DNAH14, PLAGL1, PJA2, LTBP4, KDM6A, CCND3, WDR26, TES, TENT2, NMT1, ZNF609, ANKIB1, LARP4B, ZEB2, STAG2, ZFAND3, RSRC1, SETX, ERCC8, CLPX, SBNO2, FAF2, NLK,
UQCRH, RTF1, P2RX1, CDCA8, SLC25A21, JAK2, MICU1, MLLT10, MACC1, ZMYM4, DARS1, INTS11, USP24, NAA35, TTBK2, ESYT2, SLC38A1, PPP2R5E, GART, KMT2C, RB1CC1, PHF3, MYO3B, KIF21A, ACOD1,
PARP1, E2F3, RCC1L, NUP107, YWHAQ, IQGAP1, TMOD1, ESF1, MTHFR, ZNF721, PSMD14, TXNRD1, RAB31, CDK8, ADGRB3, EEIG2, SRRM1, SENP5, RCC2, TTC7B, HAUS6, ZFPM2, SNX9, SSR3, AOPEP,
GDA, SLC20A1, PKN2, TUT7, PTPN7, CFAP20DC, VAPA, CELF2, LTBP1, RACK1, SEMA4B, AHDC1, SNX25, PPM1E, SF3B3, CMTM4, FOXK2, ZBTB11, CDC73, DNAJC7, FAM3C, RYBP, PSMA1, GOLM2, LSG1,
TPR, NFX1, DENND4C, HMBOX1, QKI, FBXW11, RBM4, H3-3B, METTL8, ATAD2B, MRTFB, TLK2, ANKRD11, FBXL5, CFLAR, TAF2, ELOF1, TGOLN2, PPME1, SAMSN1, CCNY, PEX3, PHF14, EIF5B, POLR1B,
WWC2, MYH10, PCCB, ZBTB7A, ATAD3A, PLIN4, PRRC2C, HNRNPF, ARID1B, RASSF3, EPS15, SCAI, RPL10A, MEF2C, MTCH2, TP53, TNFRSF10A, MIB1, SUSD1, EIF2S3, CHCHD3, SSH2, FANCD2, TOP6BL, NFATC3,
MYO18A, LARS2, ACACA, ZYG11B, ARID1A, NIPBL, SLC25A13, TOP1, RFC2, ANKRD26, KIF14, STAT3, PUM2, CEP170, SMYD3, IMMP1L, UFD1, RFX2, DDX1, PITPNB, GON4L, RPL27A, PRKDC, RFWD3, ABL1,
TCF7L2, DDX52, SELENOF, AP2B1, WDHD1, MED13L, GCLM, SPATS2, TACC3, DGCR8, SON, TBC1D14, CEP192, CHD4, CALU, HOMER1, LIMK1, SRPK2, OLA1, ANKRD27, PI4KA, GOLGA4, KPNA1, RPL38, EIF2AK1

Set: K562 ELLAGIC ACID 10UM 24H
